Set: CPC009 HCC515 6H-BRD-K23149109-10.0
Species: Homo sapiens
Database: Enrichr library LINCS L1000 Chem Pert
Set type: genes differentially expressed after treatment with a drug or compound
Resource: https://clue.io/

Up-regulated or higher (71):
- AASS (aminoadipate-semialdehyde synthase)
- ABCA4 (ATP binding cassette subfamily A member 4)
- ACVR1 (activin A receptor type 1)
- ADD3 (adducin 3)
- AGO2 (argonaute RISC catalytic component 2)
- AKT1 (AKT serine/threonine kinase 1)
- AP3D1 (adaptor related protein complex 3 subunit delta 1)
- AP3S2 (adaptor related protein complex 3 subunit sigma 2)
- APC (APC regulator of Wnt signaling pathway)
- APC2 (APC regulator of Wnt signaling pathway 2)
- AQP1 (aquaporin 1 (Colton blood group))
- ARHGEF6 (Rac/Cdc42 guanine nucleotide exchange factor 6)
- ARPC4 (actin related protein 2/3 complex subunit 4)
- ARRB2 (arrestin beta 2)
- ATXN7L1 (ataxin 7 like 1)
- BAZ2A (bromodomain adjacent to zinc finger domain 2A)
- BCAT2 (branched chain amino acid transaminase 2)
- BIRC2 (baculoviral IAP repeat containing 2)
- BRAP (BRCA1 associated protein)
- C19orf53 (chromosome 19 open reading frame 53)
- CCDC144A (coiled-coil domain containing 144A)
- CD3E (CD3 epsilon subunit of T-cell receptor complex)
- CDC42EP1 (CDC42 effector protein 1)
- CDKN2D (cyclin dependent kinase inhibitor 2D)
- CEP170 (centrosomal protein 170)
- CEP57 (centrosomal protein 57)
- CEP76 (centrosomal protein 76)
- CHRNB1 (cholinergic receptor nicotinic beta 1 subunit)
- COLGALT2 (collagen beta(1-O)galactosyltransferase 2)
- CPD (carboxypeptidase D)
- CPS1-IT1 (CPS1 intronic transcript 1)
- CYLD (CYLD lysine 63 deubiquitinase)
- CYP3A43 (cytochrome P450 family 3 subfamily A member 43)
- DBP (D-box binding PAR bZIP transcription factor)
- DEFB1 (defensin beta 1)
- DHRS7 (dehydrogenase/reductase 7)
- EIF3M (eukaryotic translation initiation factor 3 subunit M)
- ERAL1 (Era like 12S mitochondrial rRNA chaperone 1)
- EXT1 (exostosin glycosyltransferase 1)
- FAIM (Fas apoptotic inhibitory molecule)
- FANCI (FA complementation group I)
- FLJ42627 (uncharacterized LOC645644)
- FOXG1 (forkhead box G1)
- GADD45B (growth arrest and DNA damage inducible beta)
- GAPVD1 (GTPase activating protein and VPS9 domains 1)
- GHR (growth hormone receptor)
- GRN (granulin precursor)
- GTF2H3 (general transcription factor IIH subunit 3)
- GTPBP1 (GTP binding protein 1)
- HBS1L (HBS1 like translational GTPase)
- HDGFL3 (HDGF like 3)
- HELLS (helicase, lymphoid specific)
- HELZ (helicase with zinc finger)
- HGD (homogentisate 1,2-dioxygenase)
- HNRNPL (heterogeneous nuclear ribonucleoprotein L)
- IGFBP6 (insulin like growth factor binding protein 6)
- KCNJ12 (potassium inwardly rectifying channel subfamily J member 12)
- KIR2DS5 (killer cell immunoglobulin like receptor, two Ig domains and short cytoplasmic tail 5)
- KLHL21 (kelch like family member 21)
- MAPKBP1 (mitogen-activated protein kinase binding protein 1)
- NKAPD1 (NKAP domain containing 1)
- PAX4 (paired box 4)
- PLCE1 (phospholipase C epsilon 1)
- PLS1 (plastin 1)
- PSMB8 (proteasome 20S subunit beta 8)
- PTK2B (protein tyrosine kinase 2 beta)
- RFX5 (regulatory factor X5)
- RHOV (ras homolog family member V)
- SORBS3 (sorbin and SH3 domain containing 3)
- TANK (TRAF family member associated NFKB activator)
- TLCD3A (TLC domain containing 3A)

Down-regulated or lower (35):
- RPA1 (replication protein A1)
- HLA-DRA (major histocompatibility complex, class II, DR alpha)
- IFT81 (intraflagellar transport 81)
- NPEPL1 (aminopeptidase like 1)
- CTRB2 (chymotrypsinogen B2)
- PVR (PVR cell adhesion molecule)
- NR2E3 (nuclear receptor subfamily 2 group E member 3)
- IL21R (interleukin 21 receptor)
- TBC1D1 (TBC1 domain family member 1)
- HUNK (hormonally up-regulated Neu-associated kinase)
- ATP2B1 (ATPase plasma membrane Ca2+ transporting 1)
- C2CD2 (C2 calcium dependent domain containing 2)
- HUS1 (HUS1 checkpoint clamp component)
- TMEM230 (transmembrane protein 230)
- CDC14B (cell division cycle 14B)
- PTMA (prothymosin alpha)
- INHBE (inhibin subunit beta E)
- CLN3 (CLN3 lysosomal/endosomal transmembrane protein, battenin)
- NR4A2 (nuclear receptor subfamily 4 group A member 2)
- CASKIN2 (CASK interacting protein 2)
- WSB2 (WD repeat and SOCS box containing 2)
- ASAP2 (ArfGAP with SH3 domain, ankyrin repeat and PH domain 2)
- PKLR (pyruvate kinase L/R)
- CACNA1I (calcium voltage-gated channel subunit alpha1 I)
- REEP4 (receptor accessory protein 4)
- ANKRD12 (ankyrin repeat domain 12)
- FAM149B1 (family with sequence similarity 149 member B1)
- WNT7A (Wnt family member 7A)
- ENPP1 (ectonucleotide pyrophosphatase/phosphodiesterase 1)
- EDA2R (ectodysplasin A2 receptor)
- PHC1 (polyhomeotic homolog 1)
- RTN3 (reticulon 3)
- ANKRD2 (ankyrin repeat domain 2)
- DAXX (death domain associated protein)
- APMAP (adipocyte plasma membrane associated protein)
